# BRD-K41762421

Organism: Homo sapiens
Source: Harmonizome dataset LINCS L1000 CMAP Chemical Perturbation Consensus Signatures
Set type: small molecule perturbation
Association: gene-small molecule associations by differential expression of gene following small molecule perturbation
Measurement: gene expression by L1000 assay

Increased expression (236):
JUN, PHF3, KHDRBS3, RUFY3, RBM12B, FAM13B, PUM2, TOX, SMC3, NFASC, ZNF292, IST1, TSC22D2, LUC7L3, UTP3, TASOR2, CEP350, HIVEP2, BCL10, RYBP, HADHB, NR3C2, PPFIBP2, RASA2, GTF2E2,
PKN2, SHOC2, SYT11, MED23, DNAJB14, VEZF1, ATXN7, ZMIZ1, BICD1, RIN2, MAP4K3, LRCH3, RSRP1, TAF1D, ZBTB43, ITSN2, TCIM, TMF1, USP32P2, ASXL2, ICE1, LRRC37A3, BLTP1, DCAF13, FN3KRP,
MFHAS1, HELZ, DICER1, VPS13C, SUMO4, NKRF, PPP3CC, AP5M1, CKS2, TRPV1, PRP4K, CEP170, CH25H, PSMD12, CEP295, CCL2, ZNF267, TOB2, RNGTT, NRIP1, ADGRL2, DYNC2LI1, ARID4A, FCHSD2, GDAP2,
COL4A3, KLHL24, ZEB2, TNFAIP8, MSH6, CHD9, SIAH1, VPS13A, PPFIA1, FAM184A, ARHGEF6, BBX, DDX5, N4BP1, NR2C1, ZCCHC2, PANK3, MED13, SMURF2, ZBTB11, PLSCR4, APC, FBXO21, ZNF302, ARSJ,
ABCA8, SMIM8, MSANTD2, EDNRB, NR1D2, WDR59, AP1G1, NUP153, MAN1A1, RNF111, BTAF1, WEE1, G3BP2, DYNC1LI2, RAP1A, LEPROTL1, SMAD7, PCNX4, PRR5L, TMEM212, GRAMD4, ATAD2B, FLRT3, TTBK2, PRRC1,
FGD6, PTGER2, AHR, PLIN4, BPTF, ABCA1, NFAT5, CPEB3, C10orf88, SYF2, COL4A4, NEK1, HERC3, ENC1, LONP2, WDFY3, KCTD9, MRAP, S100PBP, FUBP1, MFAP1, PTEN, PRKCD, DNAJB1, ADAMTS1,
PLCB4, WDR44, ZNF12, TRAF6, ARMCX1, GIMAP4, ZNF217, TUT4, CPSF6, IL7, CHSY1, WRN, THBD, SNAP91, SMG8, ATM, GLRB, INSR, CCDC30, ANK2, USP33, MAB21L1, FEM1B, C7, KHDC4,
ZNF443, CDYL, WDR47, RECK, DNAJC6, DCUN1D1, CD180, GEM, DUSP10, ATG16L1, EPOR, SNAPC1, PHLPP2, ZFC3H1, RSBN1, PDP1, TERF2, ZBTB38, RCOR3, HLA-DQA1, ZZZ3, ABHD18, ZNF224, RB1CC1, JMJD6,
YTHDF3, DPYD, SMG1, ZNF175, CTR9, ZSWIM1, STRN3, SSPN, MCCC1, TTI2, TTC28, APPL1, CSPP1, MED17, PRPSAP2, RAB3GAP1, NDNF, GAB1, ZFP30, RNMT, KMT5B, CYTH1, SEMA6A, PDS5A, SORL1,
VPS8, PIK3R4, FOSB, FEM1C, RBPMS, ZBTB1, PTPN1, C21orf91, CHGB, SYNJ1, PTGER4

Decreased expression (345):
EML3, TRIM46, FEZ1, G6PC3, GNMT, LHX3, TDRKH, ADGRB2, DXO, SHMT2, IDUA, RAMP2, UTS2, PTK7, GALE, FKBP10, SDF4, CHPF, TLX3, SLC6A9, OBSCN, DCTD, SLC11A2, LRRC3, SLC39A1,
ENO3, POLM, DNM1, RHBDD3, YIPF2, GRHPR, LMF2, GANAB, DECR2, JAG2, TBL2, PPP1R1A, TRMT2A, AMBN, DTNB, TCIRG1, TRAPPC9, GP9, PAX1, COASY, THBS3, VGLL1, AARSD1, BARX1, PYCR1,
ZNF467, KANSL3, H2AC14, MAL, CBS, ABCD1, TPSAB1, CRNN, OPLAH, FUT1, DUSP13B, KCNE1, NFATC4, CLN6, PTCRA, WNT6, RWDD2B, MEPE, DRD5, MRPS10, DNPH1, CPNE7, FKBP8, CFAP410, HGFAC,
TGM3, ADRA1B, COL18A1, LCN1, CARD14, DPM2, TMPRSS6, CIB2, NCAPH2, SLC29A1, NRGN, STOML1, TIMM22, ADAMTS13, TMED3, SHC1, CELP, PRRX2, NXPH3, MPIG6B, SH3GL3, MCRS1, STMN3, LIPF, SSTR4,
NADK, KCNJ4, GATA1, GPC1, CD1B, RXFP3, SPCS3, BUD23, GRIN1, KCNQ4, SEMA7A, PMS2P4, MECR, PTPA, HTR1B, ERMP1, GPAA1, YWHAH-AS1, MATN4, RNPEPL1, PCDH7, SIL1, ABCB8, KRT36, TEF,
RRP7A, ACR, CD1E, CYP2F1, PAX7, PDIA5, EHBP1L1, SLC22A14, TPSG1, RPS9, SDF2L1, TMEM222, PYGM, FXYD7, ACTN2, PIDD1, GTPBP2, TUBB1, AANAT, ARFRP1, PCDHB3, TAPBP, PGC, NOTCH3, PRKAR1B,
POLD2, YIPF3, OGDH, LBX1, MYOZ1, WDR46, NEK3, MBD3, ARHGAP4, KCNA2, ISYNA1, CINP, PCDHA3, GPR12, VARS1, SLC9A3, CACNA1E, HBQ1, DISC1, YKT6, GRK1, CASS4, SCRN1, ATAD3A, KCNE2,
EPB41, RXRA, UGGT1, CFHR5, PITX3, FRS3, CAPN10, SCARB1, SYNGR4, SIGLEC9, GJA5, BMP8B, BRSK2, PDIA3, INTS1, SIM2, TULP1, ANXA9, EPN1, DLX4, PSMB8, GRIN2D, HSF4, EWSR1, LY6E,
PMS2P5, CSPG4, CACNA1F, TMEM161A, PRRG2, ARRB2, S100P, SPMAP2, HTR1A, GUCY2D, LAMA5, ELN, PPP6R2, SH3TC1, CD8A, NAPA, PSME2, RORC, ADAP1, GLB1L2, PPP2R3B, GUK1, POLD1, TKFC, FGF6,
RFX1, CHD3, PPIB, ALS2CL, B4GALT2, NOS1, RLBP1, AARS1, HIRIP3, SEMA6B, PSPN, TPSD1, SMO, ABHD8, DGKQ, GJA3, CHKB, ARF5, ZNF391, CRYBB1, DLK2, PFKFB1, RCC1, LRIT1, SLC12A5,
DDN, SRM, KLHDC3, NTN3, SSTR1, PHKG1, PRDM8, POU6F2, COX6A2, MTG1, NXN, EGFL7, LOXL3, GALR2, MARS1, NUCB1, GRIK4, HEXA, PCK2, OPRK1, MYL5, CPLANE2, ALG5, NKX3-2, ATXN10,
COPE, MAP3K10, GSDMD, PDE1B, ZFAND3, MLST8, GCAT, AQP9, TREML2, ALG12, TUBGCP2, ZNHIT2, COL13A1, JPT2, NPM3, GUCY1B2, ANKRD2, CCDC40, DOT1L, BECN1, CUX2, SLC5A2, GPR132, SLC11A1, DNAJC11,
PCIF1, NTN1, ASIP, MICAL2, CBLIF, MEGF6, P3H3, TMEM121, SLC6A7, MMP17, PTMS, ATP4B, ALX4, PLEKHH3, GALR3, HAAO, SIGMAR1, RGS12, CCT8L2, ZMIZ2, PRKAG1, CHRND, H1-2, ATP13A1, CCAR2,
CCL25, ZNF771, PLPPR2, PSMC3, MB, PPDPF, PRSS22, LIMS2, PDLIM7, SLC7A4, INO80B, TNFRSF25, LSR, NENF, RPA2, PTGES2, JMJD7, IGFBP3, NTSR1, AGPAT1
